Organism: Homo sapiens
Source: Enrichr library RNAseq Automatic GEO Signatures Human
Set type: genes differentially expressed between conditions of a GEO RNA-seq study

Up-regulated or higher (250):
CRY2, MR1, ITM2B, PRKAB2, BCL2L13, PGM2L1, CCPG1, ATOSB, LSM14B, ANKRD22, STAT3, TCTN2, SLC38A7, OSMR, PSEN1, TRIM52, PLPP5, DNAH7, TLR3, DNASE2, TPP1, SLFN5, H2AC6, AP5Z1, GTF2B,
ELF1, ADAM19, EFCAB14, RPRD2, KIF17, B4GALT1, LIPH, IFT46, AQP1, ZER1, CCDC28A, DEF8, PRCP, MOAP1, BDH2, SEMA7A, ATXN7L3B, CRTC1, CBX7, MTF1, RBKS, TADA2B, RNF19A, ZDHHC11, GZMM,
C22orf39, RNFT1, TRIB1, SYNJ2BP, ZBTB40, RNF146, MLLT6, N4BP2L2, C1orf216, FANK1, CLEC18A, DDR1, RO60, IQCE, PLEKHA8, SUPT5H, CHURC1, MFAP2, ASB13, BRK1, IL6ST, TMEM184B, OSBPL7, UBE2O, FAM168A,
GABARAPL1, CFAP44, ZNF770, COX7C, SLC40A1, KAT14, TMEM59, FCHO2, LMBRD1, ATP6V0D1, TMEM25, TGFBR3, KIAA0319L, PBXIP1, KLHL26, PLK2, LMBR1L, IQCB1, YPEL5, LIMK1, MKRN1, EIF4HP2, ATG101, WDR48, DNAJB5,
RABL6, WDFY1, DUSP16, TATDN3, CCNYL1, C12orf76, MIMS2, NCSTN, SMCR8, DCAF5, MANSC1, IFNGR1, KLF4, MTMR14, UBE2Q2, ARL6IP5, TECPR2, PSAP, SCYL3, SAR1B, CSRNP2, FERRY3, PLEKHO2, ITGA5, CCNP,
TAS1R3, KLC4, VPS37B, TRIM39, TP53BP1, RABEP1, SERINC3, CPEB4, MAP7, GNS, ASAH1, SF3B1, USP30, NEB, ASB2, TNFSF15, AKR1A1, TULP3, HLA-B, DHRS11, BSDC1, SDF2, BMAL1, XKR8, FCHSD1,
OOEP, CLN5, KLHL24, KCNJ14, TBC1D20, LMLN, HSPB8, SLC39A7, GRN, PDCD1LG2, LGALS3BP, ZMAT3, SLC16A6, CYB561D1, PLEKHH1, HLA-C, USP11, ATP6V0E1, SKI, TMEM267, STX6, MEF2D, LRRN4CL, MYORG, IL13RA1,
SLC48A1, EVI5L, EDC3, IST1, CCDC90B, BTN3A1, CTRB2, MED15, SATB1, SLC46A3, ADGRE5, MPZ, TBC1D10A, UBC, SPTBN5, MAPRE2, NKPD1, ZNF540, TMEM91, RNF149, FICD, BAIAP2, CTSF, SERPINF2, ELMO2,
GNL1, OR51E2, MGAT4B, ZFP36L1, HERPUD1, ADD1, UBTD2, PCMTD1, RIT1, PLA2G15, FBXO10, WBP1L, DHRS7B, COL6A1, TMBIM6, SLC35D2, KDM4B, ARPC3, BAHD1, MIA3, ANKRD40, TGFB3, TRAPPC6B, SMPD1, LGMN,
TUSC2, MKNK1, KDM6B, EIF2AK3, SEL1L3, TMED5, ADAM17, GBP3, CCDC127, CCDC69, GPX3, STX12, VPS18, PLD3, SEMA6D, ATXN1, CCL5, NIPAL2, RASGRP3, SERTM2, IRAK2, MAVS, ECM1, ASMTL, MFGE8

Down-regulated or lower (250):
AC012314.1, AC012314.2, AC012314.3, AC012314.4, AC012314.5, AC012314.6, ALG10, ALG14, ANTXR2, APLN, ARHGAP11A, ARHGAP29, ARHGEF39, ARPC1A, ASL, ASRGL1, BOP1, BRI3BP, C19orf48P, C1QL1, CA2, CAMK4, CCNA1, CCNA2, CCNF,
CCT4, CCT5, CCT7, CD9, CDC27, CDC7, CDKN2C, CDT1, CEP57L1, CERS2, CHML, CIP2A, CKS2, CPNE3, CTD-2021K4.1, CTD-2116N17.1, CXCL2, DBF4, DDIAS, DEPDC1B, DFFA, DMXL2, DNA2, DNMT1, DPP9,
DSCC1, DSN1, DUT, DYNC2I2, E2F1, E2F8, EEF1A1, EEF1E1-BLOC1S5, EEF1G, EIF3K, EIF4G3, ELK3, EPHB2, EPHB4, EPS8, EXOSC2, FAABTP, FADS1, FAM111B, FAR2, FBXO38, FIBP, FOSL1, G2E3, GINS2,
GINS4, GPAA1, GPN3, GPR37, GTF2H2, H1-10, HAUS6, HGH1, HMBS, HMGA2, HMMR, HNRNPA1, HNRNPA2B1, HNRNPC, HNRNPD, HNRNPH1, HORMAD1, HSPA8, INPP5F, IRAK1, IVNS1ABP, KDELR3, KNL1, KRR1, LILRB3,
MAPK9, MRPL1, MRPL23, MRPL37, MRPL9, MTG1, MTHFD1, MXD3, MYO1C, NDC80, NDE1, NDUFA8, NHP2, NOC2L, NPM1, NSA2, NUCLEOLIN, OIP5, PABPC4, PAK2, PARP1, PCBP2, PCLAF, PCNA, PDE7A,
PFAS, PKMYT1, PLAC8, POC1B-GALNT4, POLA2, POLQ, POLR2E, PPAT, PPM1E, PRIM1, PRMT1, PRMT6, PRR11, PSMA7, PSMB6, PSRC1, PTGES2, RAB29, RACK1, RAI14, RFC4, RIBC2, RNASEH2A, RNGTT, RP1-89D4.1,
RP11-345J4.5, RP11-371A22.1, RP11-408P14.1, RPA3, RPL10A, RPL11, RPL12, RPL14, RPL17, RPL18A, RPL23, RPL26, RPL27, RPL29, RPL3, RPL31, RPL32, RPL34, RPL35A, RPL36, RPL36A, RPL37A, RPL38, RPL39, RPL41,
RPL5, RPL6, RPL7, RPL7A, RPL8, RPL9, RPL9P8, RPS10, RPS14, RPS15, RPS17, RPS18, RPS2, RPS23, RPS24, RPS26, RPS2P5, RPS3, RPS3A, RPS4X, RPS5, RPS6, RPS7, RPS8, RPS9,
RRM1, RRN3, RTEL1, SAPCD2, SEPTIN11, SERBP1, SF3B3, SGMS2, SGO2, SLBP, SLC25A10, SLC25A40, SMAD5, SMC4, SNRNP25, SNRPC, SPDL1, SPIN4, SRFBP1, SRM, SRP9, SRSF1, SRSF2, SRSF7, SSNA1,
SSR2, SSRP1, STMN1, TAF9B, TCAF1, TCAF1P1, TCEA1, TCF19, TFDP1, TMEM168, TMEM263, TMPO, TOMM22, TRIQK, TSNAX, TUBB4B, TUBG1, TXNDC5, UBE2S, USP5, UTP20, VARS1, WDHD1, WSB2, ZZZ3

Gene set: Zz-Type Zzz3 Atac Complex-Mediated GSE100009 1
Study: GSE100009
